Organism: Homo sapiens
Source: Enrichr library LINCS L1000 Chem Pert
Set type: genes differentially expressed after treatment with a drug or compound
Resource: https://clue.io/

Up-regulated or higher (12):
- ADIRF (adipogenesis regulatory factor)
- ASS1 (argininosuccinate synthase 1)
- CDH11 (cadherin 11)
- CDKN2A (cyclin dependent kinase inhibitor 2A)
- COL11A1 (collagen type XI alpha 1 chain)
- ESR1 (estrogen receptor 1)
- GRB7 (growth factor receptor bound protein 7)
- HPGD (15-hydroxyprostaglandin dehydrogenase)
- MFAP5 (microfibril associated protein 5)
- NEBL (nebulette)
- PLEKHM1 (pleckstrin homology and RUN domain containing M1)
- RGS2 (regulator of G protein signaling 2)

Down-regulated or lower (3):
- FN1 (fibronectin 1)
- LDHB (lactate dehydrogenase B)
- PDZK1 (PDZ domain containing 1)

Set: LJP007 A549 24H-OSI-930-10
